CPC006 A375 24H-erastin-4.8
Homo sapiens, Enrichr library LINCS L1000 Chem Pert

Set type: genes differentially expressed after treatment with a drug or compound
Resource: https://clue.io/

Up-regulated or higher (82):
- ABAT (4-aminobutyrate aminotransferase)
- ADAM10 (ADAM metallopeptidase domain 10)
- ADCY2 (adenylate cyclase 2)
- ADGRB1 (adhesion G protein-coupled receptor B1)
- ADH5 (alcohol dehydrogenase 5 (class III), chi polypeptide)
- ALDOB (aldolase, fructose-bisphosphate B)
- AMACR (alpha-methylacyl-CoA racemase)
- ANP32A (acidic nuclear phosphoprotein 32 family member A)
- AP2S1 (adaptor related protein complex 2 subunit sigma 1)
- APOE (apolipoprotein E)
- ARID5A (AT-rich interaction domain 5A)
- ASRGL1 (asparaginase and isoaspartyl peptidase 1)
- BCL2L14 (BCL2 like 14)
- BMP15 (bone morphogenetic protein 15)
- BNC2 (basonuclin zinc finger protein 2)
- C11ORF48
- C2CD5 (C2 calcium dependent domain containing 5)
- C5 (complement C5)
- CABP5 (calcium binding protein 5)
- CBLL1 (Cbl proto-oncogene like 1)
- CCKAR (cholecystokinin A receptor)
- CCL25 (C-C motif chemokine ligand 25)
- CD40 (CD40 molecule)
- CDH3 (cadherin 3)
- CDHR1 (cadherin related family member 1)
- CEP135 (centrosomal protein 135)
- CHRNA9 (cholinergic receptor nicotinic alpha 9 subunit)
- CMAS (cytidine monophosphate N-acetylneuraminic acid synthetase)
- COL8A2 (collagen type VIII alpha 2 chain)
- CPA4 (carboxypeptidase A4)
- CRBN (cereblon)
- CRLF2 (cytokine receptor like factor 2)
- CROCC (ciliary rootlet coiled-coil, rootletin)
- CYP2J2 (cytochrome P450 family 2 subfamily J member 2)
- CYP2W1 (cytochrome P450 family 2 subfamily W member 1)
- DAPK1 (death associated protein kinase 1)
- DCAF10 (DDB1 and CUL4 associated factor 10)
- DNAH9 (dynein axonemal heavy chain 9)
- DR1 (down-regulator of transcription 1)
- DRD2 (dopamine receptor D2)
- DYNC2LI1 (dynein cytoplasmic 2 light intermediate chain 1)
- EPOR (erythropoietin receptor)
- ERLIN1 (ER lipid raft associated 1)
- FADS1 (fatty acid desaturase 1)
- FBXO9 (F-box protein 9)
- GNL3L (G protein nucleolar 3 like)
- GRID2 (glutamate ionotropic receptor delta type subunit 2)
- HSD17B11 (hydroxysteroid 17-beta dehydrogenase 11)
- IGFBP1 (insulin like growth factor binding protein 1)
- IGHM (immunoglobulin heavy constant mu)
- JUN (Jun proto-oncogene, AP-1 transcription factor subunit)
- MAIP1 (matrix AAA peptidase interacting protein 1)
- MNAT1 (MNAT1 component of CDK activating kinase)
- NOP14-AS1 (NOP14 antisense RNA 1)
- PCDH7 (protocadherin 7)
- PIN1P1 (peptidylprolyl cis/trans isomerase, NIMA-interacting 1 pseudogene 1)
- POLR1HASP (POLR1H antisense, pseudogene)
- PPARG (peroxisome proliferator activated receptor gamma)
- PPP1R14B (protein phosphatase 1 regulatory inhibitor subunit 14B)
- PTK2B (protein tyrosine kinase 2 beta)
- RBM15B (RNA binding motif protein 15B)
- RPA1 (replication protein A1)
- SLC27A3 (solute carrier family 27 member 3)
- SNCA (synuclein alpha)
- STXBP2 (syntaxin binding protein 2)
- SYNGR3 (synaptogyrin 3)
- THAP11 (THAP domain containing 11)
- TM4SF1 (transmembrane 4 L six family member 1)
- UBE2C (ubiquitin conjugating enzyme E2 C)
- WNT6 (Wnt family member 6)
- ZNF839 (zinc finger protein 839)
- ZNF84 (zinc finger protein 84)
- ZNF93 (zinc finger protein 93)
- ZNHIT1 (zinc finger HIT-type containing 1)
- ZNRF4 (zinc and ring finger 4)
- ZP2 (zona pellucida glycoprotein 2)
- ZPBP (zona pellucida binding protein)
- ZRSR2 (zinc finger CCCH-type, RNA binding motif and serine/arginine rich 2)
- ZSCAN12 (zinc finger and SCAN domain containing 12)
- ZSCAN16 (zinc finger and SCAN domain containing 16)
- ZYX (zyxin)
- ZZEF1 (zinc finger ZZ-type and EF-hand domain containing 1)

Down-regulated or lower (17):
ATF7IP CCHCR1 CCKBR DDR1 FZD7 GHR GRN H2BC8 HLA-DRB6 ID4 INSL6 ITGA2B KAZALD1 KIR3DL1 OXCT1 RADX SNTB2
